Organism: Homo sapiens
Source: Enrichr library LINCS L1000 Chem Pert
Set type: genes differentially expressed after treatment with a drug or compound
Resource: https://clue.io/

Up-regulated or higher (101):
ABCC10, ADCYAP1, AIRIM, AKAP13, AKR1C2, ALDH18A1, ANP32A-IT1, AP1M2, AP3S2, APBB1, APEH, APOC1, APOOL, ARF6, ARG2, ARID1A, ARL4D, ASMTL, ATF4, ATG9A, ATXN2L, B9D2, BCL6, BICC1, BTNL2,
C2orf68, CA14, CACNG4, CACNG5, CAPG, CAPN1, CAPN10, CAPZA2, CAV2, CCDC33, CCDC40, CCHCR1, CCNH, CDV3, CETN1, CFH, CHRNG, CIZ1, CLEC4A, CNGB1, COL1A1, CREB3L1, DCP1A, DERA, DICER1,
DNAH3, DNMT3L, DPM2, DPT, DPY19L1, E2F2, EID1, EML3, ENDOU, EPHA3, ESYT1, F11R, FEZ2, FOXF1, GALNT3, GCAT, GLO1, GPC1, GPR65, GTPBP1, HAX1, HERC4, HIGD1B, HIGD2A, IKBKB,
KCNJ12, KCTD5, KYAT3, LAP3, NFKBIA, NOP14-AS1, NXT1, OPLAH, PACSIN3, PHC1, PHKB, PLK1, POU5F1P4, PSPH, PTK2B, PTMA, PXN, REG1CP, RHO, SOX11, SYK, TGS1, TIPARP, UGDH, VAV3,
ZNF287

Down-regulated or lower (72):
- ARHGAP25 (Rho GTPase activating protein 25)
- DTNA (dystrobrevin alpha)
- COBLL1 (cordon-bleu WH2 repeat protein like 1)
- ZNHIT2 (zinc finger HIT-type containing 2)
- HMBS (hydroxymethylbilane synthase)
- AMDHD2 (amidohydrolase domain containing 2)
- ZSCAN16 (zinc finger and SCAN domain containing 16)
- CDKN2A (cyclin dependent kinase inhibitor 2A)
- ATAD2 (ATPase family AAA domain containing 2)
- KNOP1 (lysine rich nucleolar protein 1)
- ZNHIT6 (zinc finger HIT-type containing 6)
- ATP6V0E1 (ATPase H+ transporting V0 subunit e1)
- ITGA4 (integrin subunit alpha 4)
- ZZEF1 (zinc finger ZZ-type and EF-hand domain containing 1)
- ASS1 (argininosuccinate synthase 1)
- PRKG1 (protein kinase cGMP-dependent 1)
- ZSCAN12 (zinc finger and SCAN domain containing 12)
- KIF17 (kinesin family member 17)
- CD320 (CD320 molecule)
- PIGF (phosphatidylinositol glycan anchor biosynthesis class F)
- MSH6 (mutS homolog 6)
- DTNB (dystrobrevin beta)
- BEX4 (brain expressed X-linked 4)
- CENPN (centromere protein N)
- DHRS7B (dehydrogenase/reductase 7B)
- ZNF783 (zinc finger protein 783)
- DKFZP434A062 (uncharacterized LOC26102)
- ZYX (zyxin)
- ADCK2 (aarF domain containing kinase 2)
- ZNF79 (zinc finger protein 79)
- KLF9 (KLF transcription factor 9)
- TDRD3 (tudor domain containing 3)
- JMJD7 (jumonji domain containing 7)
- FAM149B1 (family with sequence similarity 149 member B1)
- DPYSL4 (dihydropyrimidinase like 4)
- ARAP3 (ArfGAP with RhoGAP domain, ankyrin repeat and PH domain 3)
- CA2 (carbonic anhydrase 2)
- MOG (myelin oligodendrocyte glycoprotein)
- CENPC (centromere protein C)
- SCP2 (sterol carrier protein 2)
- ATP9A (ATPase phospholipid transporting 9A)
- GFPT1 (glutamine--fructose-6-phosphate transaminase 1)
- BRD3OS (BRD3 opposite strand)
- LMX1B (LIM homeobox transcription factor 1 beta)
- BRD4 (bromodomain containing 4)
- SH3BP5 (SH3 domain binding protein 5)
- RABEPK (Rab9 effector protein with kelch motifs)
- NRG1 (neuregulin 1)
- PDPK1 (3-phosphoinositide dependent protein kinase 1)
- KCNS3 (potassium voltage-gated channel modifier subfamily S member 3)
- PRPF18 (pre-mRNA processing factor 18)
- ZNHIT3 (zinc finger HIT-type containing 3)
- FBXO46 (F-box protein 46)
- DRAM1 (DNA damage regulated autophagy modulator 1)
- AKAP13 (A-kinase anchoring protein 13)
- ZNF407 (zinc finger protein 407)
- TIMM9 (translocase of inner mitochondrial membrane 9)
- TNIP1 (TNFAIP3 interacting protein 1)
- HAVCR1 (hepatitis A virus cellular receptor 1)
- TGFB1 (transforming growth factor beta 1)
- LBP (lipopolysaccharide binding protein)
- APOOL (apolipoprotein O like)
- ZNF787 (zinc finger protein 787)
- FGA (fibrinogen alpha chain)
- IMPG1 (interphotoreceptor matrix proteoglycan 1)
- KCNF1 (potassium voltage-gated channel modifier subfamily F member 1)
- ZBTB24 (zinc finger and BTB domain containing 24)
- ADAMTS8 (ADAM metallopeptidase with thrombospondin type 1 motif 8)
- KLHL26 (kelch like family member 26)
- RTN3 (reticulon 3)
- FAM120A (family with sequence similarity 120 member A)
- CD55 (CD55 molecule (Cromer blood group))

Gene set: CPC006 T3M10 6H-wortmannin-10.0
